Organism: Homo sapiens
Source: Harmonizome dataset LINCS L1000 CMAP Signatures of Differentially Expressed Genes for Small Molecules
Set type: small molecule perturbation
Association: gene-small molecule associations by differential expression of gene following small molecule perturbation
Measurement: gene expression by L1000 assay

Increased expression (35):
1060P11.3, ARHGEF40, ATF3, BASP1, C2CD2, CD44, CDH1, CDKN1B, CLTB, DDIT4, DEFB1, DHCR7, DLK1, FADS1, FKBP10, GRN, H1-0, IRS1, JUND, KLK10, LEF1, MAP7, MAPKAPK5, NAV2, NEAT1,
OLFM4, PI3, PLAU, RAD23B, SCGB2A2, SLC7A1, STC1, TNC, TSC22D3, VTCN1

Decreased expression (34):
- ALOX5AP (arachidonate 5-lipoxygenase activating protein)
- C1QA (complement C1q A chain)
- CA12 (carbonic anhydrase 12)
- CCT2 (chaperonin containing TCP1 subunit 2)
- CD163 (CD163 molecule)
- CD52 (CD52 molecule)
- CRK (CRK proto-oncogene, adaptor protein)
- DCN (decorin)
- FGFR3 (fibroblast growth factor receptor 3)
- FHL1 (four and a half LIM domains 1)
- FOLR1 (folate receptor alpha)
- GIMAP6 (GTPase, IMAP family member 6)
- GSTA1 (glutathione S-transferase alpha 1)
- HPGD (15-hydroxyprostaglandin dehydrogenase)
- IFI44L (interferon induced protein 44 like)
- IL13RA2 (interleukin 13 receptor subunit alpha 2)
- KRT13 (keratin 13)
- LPAR6 (lysophosphatidic acid receptor 6)
- LSM14A (LSM14A mRNA processing body assembly factor)
- NEB (nebulin)
- PAWR (pro-apoptotic WT1 regulator)
- PDLIM5 (PDZ and LIM domain 5)
- PPP1R1A (protein phosphatase 1 regulatory inhibitor subunit 1A)
- PRUNE2 (prune homolog 2 with BCH domain)
- RBM3 (RNA binding motif protein 3)
- RNASE1 (ribonuclease A family member 1, pancreatic)
- RSL1D1 (ribosomal L1 domain containing 1)
- SCGB1A1 (secretoglobin family 1A member 1)
- SLC4A4 (solute carrier family 4 member 4)
- SLC6A8 (solute carrier family 6 member 8)
- SOX11 (SRY-box transcription factor 11)
- TBCB (tubulin folding cofactor B)
- TNFSF10 (TNF superfamily member 10)
- TUBB2A (tubulin beta 2A class IIa)

Set: BRD-K19146323_-666_MCF7_6.0_h_10.0_um
